Organism: Mus musculus
Source: Enrichr library Gene Perturbations from GEO
Set type: genes differentially expressed after knockdown, knockout, mutation or overexpression of the named gene
Resource: http://www.ncbi.nlm.nih.gov/geo/

Up-regulated or higher (344):
2410006H16Rik, 9530068E07Rik, Actg2, Aebp1, Aga, Ajuba, Akap12, Akr1a1, Aldh1l2, Anxa3, Ap3s1, Apoe, App, Arl2bp, Arl6ip5, Arpc1b, Arpc2, Asah1, Asns, Atf5, Atp6ap1, Atp6ap2, Atp6v0b, Atp6v0c, Atp6v0d1,
Atp6v0e, Atp6v1d, Atp6v1f, B2m, BC094435, Bgn, Bhlhe40, Bsg, Bst2, Btg2, C1qa, C1qb, C1qc, C1qtnf3, Capns1, Ccl20, Ccn1, Ccni, Cd81, Cd9, Cdc42, Cdh11, Cdkn1a, Cdkn2b, Cebpb,
Chmp2a, Chmp4b, Ckb, Clic4, Cmpk1, Cnep1r1, Cnn1, Cnn3, Cnpy2, Col11a1, Col1a1, Col1a2, Col3a1, Col4a1, Col4a2, Col5a1, Col5a2, Col8a1, Cotl1, Cpe, Crabp2, Crlf1, Crlf2, Cryab, Csf1r,
Csnk2b, Csrp1, Csrp2, Cst3, Cth, Cthrc1, Ctnnb1, Ctsa, Ctsb, Ctsc, Ctsd, Ctsl, Ctss, Ctsz, Cyb5r1, Cyp1b1, Dad1, Dazap2, Dcn, Dnajb9, Dusp6, Dynlrb1, Dynlt3, Eef2, Efemp1,
Egr1, Egr2, Eif1, Eif2s2, Eif3c, Eif3e, Eif3f, Eif4a2, Eif4ebp1, Eln, Enah, Ereg, Errfi1, F2r, Fabp7, Fbln2, Fbln5, Fbn1, Fcer1g, Fcgr3, Fibin, Fkbp9, Fn1, Foxc2, Fstl1,
Fth1, Ftl1, Gabarap, Gadd45a, Galnt2, Gatm, Ghitm, Gjb2, GM19420, GM19558, Gm3150, Gm4076, Gm8096, Gm8615, Gng5, Gns, Gpi1, Gpx3, Gpx7, Grem1, Grina, Grn, Gstp1, Gusb, Gxylt2,
H19, H1f2, H2bc13, H2bc4, H3f3b, H3f5, Hbegf, Hexa, Hexb, Higd2a, Hmgn2-ps1, Hmox1, Hspa5, Htra1, Iah1, Id1, Id2, Ier3, Ifi202b, Ifi27, Ifi30, Ifitm3, Igf2, Igfbp2, Igfbp3,
Igfbp7, Il11, Inhba, Iqschfp, Irgm1, Isg15, Itgb5, Itm2a, Itm2b, Itm2c, Klf2, Krt18, Krtcap2, Lamp1, Lamp2, Laptm4a, Lgals3bp, Lgals9, Lgmn, Lilrb4a, LOC100044627, Lox, Loxl2, Lxn, Ly6e,
Lyz1, Lyz2, Macroh2a1, Maged1, Malat1, Manf, Map1lc3a, Map1lc3b, Marcks, Mboat2, Mdfic, Mdk, Mfap5, Mfge8, Mgp, Mmp2, Morf4l2, Mrfap1, Psap, Mtch1, Mthfd2, Mxra8, Myadm, Nars1, Ndfip1, Ndufa1,
Ndufa13, Ndufv3, Npc2, Nupr1, Ogn, Id3, Pappa, Pck2, Pdgfc, Pdia3, Pdlim1, Pea15a, Pebp1, Pfdn1, Pgrmc1, Pla2g7, Plagl1, Plau, Plin2, Plp1, Pmaip1, Pmepa1, Pofut2, Ppib, Ppic,
Prnp, Psmb5, Psmd8, Psme2, Psph, Ptgs2, Pxdn, Rab11a, Rab18, Rap1b, Rbp1, Rcn3, Rheb, Rhob, Rhoq, Rnase4, Rnaset2a, Rnf149, Rpl17, Rpl39, Rpl4, Rps20, Rps21, Rps24, Rps27rt,
Rps28, Rps29, Rps6, Saraf, Sars1, Sat1, Scarb2, Scpep1, Sdc2, Sec61a1, Selenop, Sem1, Serinc1, Serinc3, Serp1, Serpine2, Serpinf1, Serpinh1, Spp1, Sh3bgrl, Sh3bgrl3, Shisa5, Shoc2, Slc20a1, Slc3a2,
Slc7a3, Slc7a5, Smim14, Snhg12, Snx2, Snx3, Sparc, Spcs1, Sqstm1, Srgn, Swi5, Tax1bp3, Tbca, Tcn2, Tenm3, Tfe3, Tgfb2, Tgfb3, Thap12, Thbs1, Thbs2, Timp1, Timp2, Timp3, Tma7,
Tmed9, Tmem176b, Tnfaip6, Tnfrsf12a, Tnmd, Lcp1, Tpp1, Tpt1, Tram1, Trappc2l, Tspan3, Tubb2a, Tyrobp, Uba52, Vasn, Vegfa, Wls, Xpnpep1

Down-regulated or lower (256):
Snrpd1, Tmem70, Gpx1, Cox5a, Gm8225, Rps6-ps4, Otud6b, Tuba1b, Rps11, Gm13430, Rpl14, Prdx6, Plac8, Alad, Man2a1, Ywhae, Atp5f1b, Ugdh, Hmga1b, S100a6, Cacybp, Glo1, Ubc, Cited2, Itgb1bp1,
Rpl31-ps17, Rrm2, Ybx3, Arl5a, Vcpkmt, H2az1, Gm10269, Polr1d, Flna, Gm5526, Cycs, F3, Gm19579, Phldb2, Pkm, Plpp1, Hspb1, Smim15, Txn1, Lpp, Snrpd2, Atad3a, Hnrnpk, Rpl7a, GM20253,
Osr1, Rbbp7, Rpl35a, Rpl36, Galnt18, Tagln, Prelid1, Rpl37a, Aprt, Fst, Slc25a24, Rpl31-ps12, Dek, Tm4sf1, Scd1, Rpl6, Tnc, Mir100hg, S100a4, Erdr1x, Ldha, Copb2, Gnl3, Cct7, Eno3,
Acot7, Cav1, Dstn, Cdkn1c, A130040M12Rik, Hcfc1r1, Ahcy, Cavin3, Surf4, Slc38a4, Gm10268, Hdac1, Ddx3y, Cox7a2, Tceal9, Rpl38, Myh9, Grem2, Tipin, Mcm6, Gnb1, Atp5mk, Postn, Eloc, Cdk2ap1,
Pgk1, Antxr2, Clic1, Cnpy4, Map3k7cl, Cks1b, Msn, Mtm1, Idi1, Myl9, Srsf1, Rps27l, Ywhaq, S100a10, Gm10293, Tmsb4x, Tubb5, Fkbp1a, Eno1b, Fdps, Taf9-ps, Rpl10, Tceal8, Ccnd1, Rps16-ps2,
Tuba1a, Fasn, Ank, Rps25, Rpa1, Paics, Ranbp1, Flrt2, Rpl32, Rpl27a, Cox6b1, LOC100504949, Cd24a, Hnrnpa2b1, Mcm4, Hspd1, Pfn1, Hnrnph1, Rpl14-ps1, Snrpg, Ssrp1, Sptssa, Cfl1, Adam9, Fhl2,
Snx17, Ptma, Ctla2a, Ide, Capn2, Tubb6, Tkt, Rpl18, Msmo1, Atp5mc3, Gcsh, Rpl19, Mrps6, Rpsa, Uqcrh, Ivns1abp, Slc25a4, Abracl, Pdpn, Samd4, Spcs3, Mex3b, GM3601, Bex3, Grb14,
Tpi1, Emp1, Lamb1, Sgk1, Thy1, Acta1, Ptn, Selenoh, Rras2, Rnf145, Sfr1, Hmgcs1, Psma2, Ndn, LOC100048552, Rpl17-ps10, Fam3c, H2ac23, Tfpi2, Crabp1, Lgals1, Eva1b, Pdcl3, Dpysl2, Gng10,
Prkar2b, Filip1l, Gm13363, Set, Nrp1, Anxa2, Tpm2, Tspan4, Rbmxl1, Rab6a, Hmga2, Atp5mj, Hmgn1, Rps9, Anxa1, Rexo4, Col6a3, Rpl26, Axl, Gm5805, Dhx15, S100a11, Gsto1, Cks2, Rps15a,
Mdh2, Serpinb6a, Snhg6, Acot9, Cct6a, Myl6, Tpm4, Fgf7, Nap1l1, Eif3a, Ltbp1, Rpl11, Gapdh, Arhgdib, Ddx39a, Acat2, Acot10, Cxcl12, Eef1e1, Ptges3, Lasp1, Dpysl3, Cap1, Sumo2, Fez2,
Ccng1, Tll1, Skp1, Cct5, Nsun2, Tmsb10

Set: Tgfbr1 activemutant mouse GSE14523 sample 2023
Study: GSE14523
